Set: MAP3K7 knockdown 96h A375
Species: Homo sapiens
Database: Enrichr library L1000 Kinase and GPCR Perturbations
Set type: genes differentially expressed after knockdown, knockout, mutation or overexpression of the named gene
Resource: https://clue.io/

Up-regulated or higher (300):
MC1R, HOXD12, PLA2R1, KLHL1, CRYGB, LPAL2, ACSBG2, SPATA6L, FNDC8, LINC03124, ART1, GPATCH4, TAF5L, TBX2, HTR1E, MTMR7, KCNIP2, KCNA10, MAGEB4, SLC18A3, BMP3, FLJ11710, ASB4, FOXD2, GUCY1A2,
GSG1, EXOC6B, HABP4, SBSPON, TACR1, PHC3, SYT12, TMEM238L, USP53, HTR3B, CPNE6, CARMIL1, DKFZP547G183, PRX, ACVR1B, PHLDB1, RBPJL, CDKL5, GNAT1, SERGEF, PRDM9, HUNK, AMELX, SPO11, NPY2R,
NIPAL3, DDX4, BEST1, GPR45, CSF3, OR2H2, TBX6, GRIP1, RXFP3, OR2F1, TULP1, TSSK1B, SUPT7L, KRT19P2, G6PC2, LOC57399, RSU1, ZNF157, EVPL, BTN2A3P, NISCH, TREH, GPR32, IFT54, EMX1,
ZNF80, NPHP1, PDIA2, SCNN1D, PVT1, RNLS, PCDH11X, MCCC1, MUSK, FLJ21369, TRPM1, DVL3, KRTAP4-7, FOXL1, L3MBTL1, PTH, ASIP, CHRNA6, CIZ1, PPARD, STK38, ADCY10, GPX5, MAGEB3, ZFHX3,
C3orf36, GLRA3, GFRA2, CRACDL, CDX4, SLC15A1, MYCL, GNRH1, NUDT7, SUPT20H, TEX12, SLC34A1, PRKACA, KCND1, THTPA, ANKRD40CL, KPLCE, LOC729164, MAPK4, RRP8, IFNW1, CDH20, IKZF4, FGF23, GPR37L1,
GOLGA2P5, KIF26B, SLC12A3, OR7A10, ZNF205-AS1, NOS1, GLP1R, KISS1, GNAT2, SLIT1, IL37, TAOK2, PPP1R2C, HEXA-AS1, TAPT1, ITGB3, EDA, SPATA31C2, SPTBN4, ZNF215, SPATA31F2P, MAU2, FAM110D, RARS2, ANKRD53,
ANKMY1, CTAGE1, AMELY, GDNF, VHL, IL36R, ACOXL, CELA2B, SLC8A1, MYF5, RBMXL2, CACNA1B, DRD3, CRHR1, PLCB3, ADRA1A, RBMY2FP, PDCD6, SLC4A5, MBL1P, HTR7P1, SPTLC2, KIR2DS2, C5AR2, IQSEC3,
FCN2, PGK2, LOC100287483, GABRG3, FCGR1A, LIM2, ZNF41, MTOR, EIF3F, KSR1, LILRA5, IFNA6, PRMT8, OR2H1, DELEC1, TRIM17, MEAK7, HCN4, USP22, TTTY2, KNL1, UBXN1, CRYBA1, ACOT11, ZNF355P,
RAB9BP1, PSORS1C1, FAM224A, TEK, KIF25-AS1, KCTD13, TAF1, OR7C1, CASS4, PHF20L1, PDZD7, IFNA5, SLC7A10, LINC00652, AVPR1A, USB1, SCN2B, TMSB4Y, PLAAT2, DBF4B, C14orf93, PHAF1, GTPBP10, MGC4859, TLX1,
NIN, TRGV5, XCR1, SOCS1, ARSD, GARNL3, CABP2, PCDHGA11, MAP1A, CYP2R1, RENBP, CDY1, GFM1, LOC100130741, H6PD, LINC02249, GUCA1A, LRRN2, PSG11, DDR1-DT, BPNT1, ADCY8, PDC, TEX13A, TSKS,
WNT11, GPR25, KRTAP2-4, OPRM1, LAMB4, GPR50, GIP, HNF4G, PDE6A, NPHS1, ZIC4, MAB21L4, MTHFSD, RBM26, RPS28, MGAT5, CR1, FAAP24, USP49, GNL3LP1, OCM2, TAS2R9, IRF2BP1, SLC24A1, FEV,
ZNF613, SP3P, MAPK8IP3, PCDHA2, CALCR, FUT3, MYCNOS, KCNA4, PTGDR, TNP2, PNLIPRP2, SNTG2, NR2E3, KCNC2, ADAM30, ANKRD26, OR2J2, MMP27, KRTAP1-3, CCDC40, VENTXP1, ADAMTSL2, GPR135, TDRD1, TEX11

Down-regulated or lower (300):
ABCB8, ACSM1, ADCYAP1R1, ADH5, ADRA1B, ADRB1, AGO4, AGXT, AIRE, AKT2, ARF1, ARHGAP1, ARHGAP35, ARID3B, ARIH2, ARMC8, ARPC4, ASH1L, ASPSCR1, ATAD5, ATG13, AURKA, BET1L, BTK, CAMK2A,
CASZ1, CCND3, CDC23, CDC25A, CDC25C, CDK10, CDT1, CENPC, CENPO, CEP162, CEP43, CFL1, CGGBP1, CHIA, CINP, CNKSR2, CPSF4, CREBZF, CSNK1G2, CTAGE9, CTNNA3, CYP2D6, DCAF1, DGKE, DNAJB12,
DNAJC8, DNPEP, DOC2A, DPY19L1P1, DSCC1, DSTNP2, DTNA, DUS4L, DYRK1A, E2F1, EIF1, EIF4EBP1, ELF2, EPHA1, EPM2A, F9, FAM215A, FAM76A, FANCA, FFAR2, FGF12, FIRRM, FLOT2, FOSL1, FRMD8,
GABRA1, GABRG2, GCGR, GEMIN4, GGA3, GIPR, GLOD4, GLUD2, GMEB1, GML, GNAT3, GPS1, GRIA3, GRIK1, GRM1, GTSE1, H4C4, HCFC1, HEATR6, HECW1, HLCS, HMMR, HPCAL4, HTT, IDI2-AS1,
ILRUN, INO80D, IQCK, KAT8, KDM4D, KDSR, KIF18B, KIF22, KIF2C, KLHL22, KPNA1, KYAT1, LDHB, LHX5, LINC01558, LMAN2, LMTK2, LOC220077, LPGAT1, LRRC59, MAP7D3, MAPKAP1, MASP1, MCHR1, MCM3,
MCPH1, MCRS1, MDC1, MED16, MEPE, MFN2, MIIP, MLL4, MMP16, MRPL20, MRPS7, MTMR9, MUC3B, MVK, NAGLU, NCAPH2, NDUFA2, NENF, NET1, NEUROD4, NEUROD6, NF1, NFKB1, NFKBIB, NFX1,
NME5, NOL11, NOL12, NR2C2, NR2E1, NRF1, NRXN1, NUP188, NUP205, NUP54, NUP85, NUP88, NUP93, OR7A17, OSM, PAICS, PANK4, PAPOLA, PAPOLG, PCNP, PDS5A, PDSS2, PFN1, PHEX, PHGDH,
PIGO, PLEKHM2, PLK1, PLK4, PLOD3, PMF1, POLB, POLDIP3, POLE, PON1, POU3F2, PPIE, PRDM10, PRKAA2, PRKAB2, PRUNE1, PSMC3, PSMD11, PSMD9, PSME3, PTBP1, PTPN11, PXN, PYCR3, QPCTL,
RAB30, RAD51, RAD54L2, RASA3, RBFA, RCC1L, RFC1, RNASEL, RNF126, RNF126P1, RPL27, RPL30, RPL32, RPL37, RPS13, RPS15A, RPS27, RPS29, RPS3A, RPS4Y1, RPS6KB2, RPSA, RRP12, RRP7A, S100A6,
SAFB, SCAMP1, SCAND2P, SCMH1, SDF4, SEC14L4, SETD2, SGSM3, SH3BP2, SH3GL1, SHOX, SIVA1, SLC35B1, SLC37A4, SLC39A9, SLCO1A2, SMO, SMURF1, SNX4, SOCS6, SOX2, SPAG7, SPAG9, SPAM1, SPART,
SPOUT1, SPPL2B, SQSTM1, SRRT, SSTR1, STRADA, STRN, SUZ12, SZRD1, TACC3, TAF4, TAF9B, TAFAZZIN, TAS2R13, TCP10L, TCP10L3, TGFBR1, TMCO1, TMED1, TMEM143, TMEM222, TMUB2, TNFRSF10C, TNNI3K, TOE1,
TOP3B, TPT1, TRADD, TRAIP, TRBV10-2, TSPAN6, U2AF2, UBE2D2, UEVLD, VDAC1, VIM, WDR48, YIPF2, ZBTB6, ZCCHC4, ZDHHC18, ZFPL1, ZNF221, ZNF223, ZNF236, ZNF277, ZNF287, ZNF688, ZNF821, ZZEF1
